Organism: Homo sapiens
Source: Harmonizome dataset Tahoe Therapeutics Tahoe 100M Perturbation Atlas
Set type: drug perturbation
Association: gene-drug perturbation associations by differential expression of gene following drug perturbation
Measurement: gene expression by RNA-seq

Increased expression (100):
FN1, COL6A3, COL1A1, MYH9, TRIO, COL6A2, HMGA2, COL1A2, COL6A1, PLOD2, FBN1, NAV2, HIVEP2, AHNAK, ASPH, EEF1A1, DST, SPTBN1, SEPTIN9, SLC2A3, PLEC, MYO10, NAV1, MACF1, DYNC1H1,
LOX, SOD2, HSP90B1, RUNX1, COL3A1, GLIS3, ADAMTS12, PDE3A, VEGFA, SMAD3, JARID2, HDLBP, EXT1, AGAP1, CALU, COL5A1, PAPPA, MAP4K4, FLNA, MICAL2, ASAP1, COL5A2, COL4A1, ACTG1, ABCA1,
SAMD4A, TGFBI, FMNL2, GBE1, FNDC3B, FUS, INTS6, LOXL2, LAMC1, KCNMA1, HIPK2, MAML2, CANX, PICALM, DIP2C, POLR2A, PRKAR1A, MED13L, EMP1, COL4A2, ZBTB38, LRRFIP1, DSPP, UBR4, SEPTIN11,
APP, CUX1, FAT1, SMURF2, ERRFI1, ETS1, MAP4, GLS2, PTPRM, ELL2, GOLGA3, NAA16, ZSWIM6, TLN1, PEAK1, CEMIP, STARD13, SFPQ, VCAN, NCOR2, ERC1, RERE, NR4A3, FRMD6, ZC3H11A

Decreased expression (100):
- INHBA (inhibin subunit beta A)
- TMSB10 (thymosin beta 10)
- VIM (vimentin)
- GAPDH (glyceraldehyde-3-phosphate dehydrogenase)
- MT2A (metallothionein 2A)
- B2M (beta-2-microglobulin)
- STC1 (stanniocalcin 1)
- HLA-B (major histocompatibility complex, class I, B)
- FTL (ferritin light chain)
- SPARC (secreted protein acidic and cysteine rich)
- EIF1 (eukaryotic translation initiation factor 1)
- RPS12 (ribosomal protein S12)
- RPS3 (ribosomal protein S3)
- TIMP1 (TIMP metallopeptidase inhibitor 1)
- EGR1 (early growth response 1)
- TPT1 (tumor protein, translationally-controlled 1)
- RPL9 (ribosomal protein L9)
- HLA-A (major histocompatibility complex, class I, A)
- RPL23 (ribosomal protein L23)
- LIMS1 (LIM zinc finger domain containing 1)
- RPS19 (ribosomal protein S19)
- RPL37A (ribosomal protein L37a)
- CXCL8 (C-X-C motif chemokine ligand 8)
- RPS6 (ribosomal protein S6)
- TMEM165 (transmembrane protein 165)
- CALM1 (calmodulin 1)
- RPLP1 (ribosomal protein lateral stalk subunit P1)
- RACK1 (receptor for activated C kinase 1)
- RPL34 (ribosomal protein L34)
- RPL36 (ribosomal protein L36)
- FTH1 (ferritin heavy chain 1)
- RPL11 (ribosomal protein L11)
- PRSS23 (serine protease 23)
- PFN1 (profilin 1)
- POMP (proteasome maturation protein)
- NDRG1 (N-myc downstream regulated 1)
- PDE8A (phosphodiesterase 8A)
- LGALS1 (galectin 1)
- RPL30 (ribosomal protein L30)
- RPS14 (ribosomal protein S14)
- ROBO2 (roundabout guidance receptor 2)
- DDX1 (DEAD-box helicase 1)
- S100A6 (S100 calcium binding protein A6)
- RPL37 (ribosomal protein L37)
- RPL19 (ribosomal protein L19)
- RPLP0 (ribosomal protein lateral stalk subunit P0)
- RPL26 (ribosomal protein L26)
- ADAMTS6 (ADAM metallopeptidase with thrombospondin type 1 motif 6)
- AKAP12 (A-kinase anchoring protein 12)
- PTMA (prothymosin alpha)
- TBX2 (T-box transcription factor 2)
- UBE2B (ubiquitin conjugating enzyme E2 B)
- S100A9 (S100 calcium binding protein A9)
- LOC112694756 (uncharaterized LOC112694756)
- PITPNC1 (phosphatidylinositol transfer protein cytoplasmic 1)
- KLF6 (KLF transcription factor 6)
- RPL7 (ribosomal protein L7)
- RPS8 (ribosomal protein S8)
- RPL5 (ribosomal protein L5)
- TOP1 (DNA topoisomerase I)
- OXR1 (oxidation resistance 1)
- CSDE1 (cold shock domain containing E1)
- RPL12 (ribosomal protein L12)
- ARFGAP3 (ARF GTPase activating protein 3)
- RPS4X (ribosomal protein S4 X-linked)
- ID3 (inhibitor of DNA binding 3)
- HSP90AA1 (heat shock protein 90 alpha family class A member 1)
- HSP90AB1 (heat shock protein 90 alpha family class B member 1)
- SERPINE2 (serpin family E member 2)
- RPS17 (ribosomal protein S17)
- TMEM263 (transmembrane protein 263)
- ARL6IP1 (ARL6 interacting reticulophagy regulator 1)
- RPL31 (ribosomal protein L31)
- RAB13 (RAB13, member RAS oncogene family)
- MAP1B (microtubule associated protein 1B)
- H3-3B (H3.3 histone B)
- TCEAL9 (transcription elongation factor A like 9)
- UQCRB (ubiquinol-cytochrome c reductase binding protein)
- RNF24 (ring finger protein 24)
- TMEM158 (transmembrane protein 158)
- TMEM87A (transmembrane protein 87A)
- SET (SET nuclear proto-oncogene)
- PDE4D (phosphodiesterase 4D)
- IFITM3 (interferon induced transmembrane protein 3)
- MMP1 (matrix metallopeptidase 1)
- BRAF (B-Raf proto-oncogene, serine/threonine kinase)
- KPNB1 (karyopherin subunit beta 1)
- NUCKS1 (nuclear casein kinase and cyclin dependent kinase substrate 1)
- TPI1 (triosephosphate isomerase 1)
- PMAIP1 (phorbol-12-myristate-13-acetate-induced protein 1)
- MON2 (MON2 regulator of endosome-to-Golgi trafficking)
- NFKBIA (NFKB inhibitor alpha)
- SERF2 (small EDRK-rich factor 2)
- TAGLN2 (transgelin 2)
- RPL35A (ribosomal protein L35a)
- NR3C1 (nuclear receptor subfamily 3 group C member 1)
- RPLP2 (ribosomal protein lateral stalk subunit P2)
- RPL35 (ribosomal protein L35)
- ATP2B1 (ATPase plasma membrane Ca2+ transporting 1)
- ACBD3 (acyl-CoA binding domain containing 3)

Gene list: S-Adenosyl-L-methionine (disulfate tosylate)_hTERT-HPNE
S-Adenosyl-L-methionine (disulfate tosylate) perturbation in hTERT-HPNE cell line (Tahoe Therapeutics)
